AA-85-LB25_0.1uM
Homo sapiens, Harmonizome dataset NIBR DRUG-seq U2OS MoA Box Gene Expression Profiles

Dose=0.1uM, Floxuridine, Pyrimidine Antagonists targeting TYMS (Novartis, 5790)

Link: https://pubchem.ncbi.nlm.nih.gov/compound/5790
Set type: drug perturbation
Association: gene-drug perturbation associations by differential expression of gene following drug perturbation
Measurement: gene expression by RNA-seq

Increased expression (73):
S100A2 MT1E CRYAB NDUFA9 RPS27 SDC1 GALE MLF2 S100A6 COMMD4 MZT2B PYCR1 CCND3 IL18 ATOX1 IER3 MZT2A UQCR10 RPL37A COX6B1 PDHX GSDMD RBM38 RPL38 MYL12B
RPL35A BLVRB GSTP1 SHISA5 NPPC MTLN TWF2 RPLP1 ASL MPG ROMO1 FAU CALR NUDT8 MICALL1 ARC KRT17 LAGE3 KRT75 MTFP1 DNPH1 CENPX CLMB UPP1 TMEM109
LCE1B LYPLA2 CDPF1 GSTO1 ERG28 BIN1 KRTAP2-3 PHLDA2 CENPM PRDX5 TXN2 PDLIM1 AP1M2 CISD3 UQCR11 ATG101 MYEOV EIF4EBP1 SLC1A5 SIGMAR1 REXO2 CRABP2 SYTL3

Decreased expression (90):
RPL11, DHRS2, CDC20, MYL6, NFKBIA, RPS14, RXYLT1, PPDPF, CDKN3, ZNF740, MAGED1, EEF1A1, MCM3, HNRNPA2B1, RPS4X, TUBB4B, TARDBP, TMSB4X, CCDC167, IFNGR1, PTMA, VIM, YBX1, SF3B6, EWSR1,
PTTG1, RPL4, PGK1, XPO1, PKM, CKS2, HNRNPD, SFPQ, SUN2, CENPF, ACTG1, PIMREG, HNRNPAB, TPM1, PDIA6, JADE1, RPL27A, DDB2, INTS4, HSPA1A, RBPJ, RBFA, KIF20A, KPNB1, PCIF1,
JPT1, SUV39H1, TIMM8B, OIP5, AURKA, TUBA1C, KRT10, TAF4, ANLN, MAGEA12, YWHAH, PIF1, TELO2, MAGEA1, LAPTM4B, HNRNPM, KTN1, MYL6B, RPL23, DAG1, LAMTOR5, RAN, EBNA1BP2, DCAF7, SENP1,
TAF7, KNSTRN, FJX1, CREB1, DNMT1, ZSCAN29, MAGEF1, PRRC2B, HSD17B4, PPM1G, YWHAZ, ILF2, DNAJC5, PRPF19, ANAPC11
